Organism: Rattus norvegicus
Source: Enrichr library DrugMatrix
Set type: genes differentially expressed in rat or human cells and tissues after a compound
Resource: https://ntp.niehs.nih.gov/drugmatrix/

Up-regulated or higher (283):
Napa, Hmga2, Pdk4, Ccnd2, Usp7, Cnot7, Npm1, Rrp7a, Erg, Dusp2, Cisd2, Tcea3, Inpp4b, Lmod2, Ttn, Msi2, Rpp14, Rhoa, Gatad2b, Gbe1, Isg20l1, Ccng1, Ckm, Camk2g, Ppargc1a,
Akap4, Mrpl42, Zbtb7a, Stat3, Csde1, Bhlhe41, Selenoi, Hipk2, Cdh13, Got2, Hccs, Rpl39, Snw1, Mtmr9, Aqp7, Acat1, Creg1, Ppp1r18, Mrpl28, Mgat3, Kcna2, Rbm25l1, Auh, Etf1, Cdk19,
Pgap6, Cd36, Rbbp7, Pfdn1, Usp2, Cavin1, Lamp2, Anp32a, Txlnb, Mmp2, Park7, Sdhb, Palm2akap2, Rtn4, Srrm2, Ddx6, Ccdc47, Abcc1, Sars1, Pcmtd2, Plpp3, Trappc5, Mxd4, Hip1, Cldnd1,
Rai14, Ehd4, Suclg1, Tns1, Cox14, Psmd4, Herpud1, Papola, Hand1, Prkaa2, Aifm1, Stx7, Kmt5a, Cox8b, Mkks, Ppp4r3a, Eif3a, Cidea, Rxrg, Rcor1, Hibadh, Nlgn2, Synj2, Ube2b, Pcmtd1,
Capn15, Ubl3, Rgs4, Map3k12, Atp2b1, Acsl1, Ldb3, Tacr1, Fyttd1, Cacna2d1, Ahdc1, Irf2bpl, Dhrs7c, Wbp1l, Cul5, Dusp7, Psma1, Myadml2, Banf1, Arl6ip5, Slc25a4, Igfbp5, Fam162a, Cpne3, Cdc42,
Foxa3, Nfib, Inhbe, Hadh, Ak3, Pkd2, Cdk11bl1, Gadd45a, Wdr83os, Oxr1, Slc4a4, Pcp4l1, Rock2, Gda, Tbca, Ybx1, Utp3, Ints13, Magt1, Dst, Chst10, St3gal6, Atp5f1a, Cxxc5, Folr1,
Atp1b1, Glod5, Clcn1, Dapk1, Psma4, Mpc1, Srsf5, Bach1, Myo9b, Mrpl43, Pxmp2, Plpp7, Gsk3b, Cdc50a, Klf4, Paics, Glul, Gatad2a, Klf9, Pts, Nt5e, Mrps35, Atp6v1c1, Bmpr2, Ubl4a,
Ube2g1, Atp5mc3, Pxmp4, Phb2, Tor1aip1, Mylk3, Mtdh, Slc6a18, Pecr, Ccnt2, Hnrnpa1, Rpl12, Sertad2, Ppp3ca, Efr3a, Gpr21, Desi2, Tmem147, Brd2, Tnrc6a, Nf1, Ccdc86, Timm8a1, Cpd, Nptxr,
Scn4a, Adipor2, Sgcb, Clic2, Rab12, Il6st, Adora3, Maf, Faap24, Galnt2, Coprs, Med1, Fitm2, Cipc, PMF31, Rabl6, Yme1l1, Socs2, Popdc2, Pum1, Bckdhb, Tsn, Ptp4a3, Fth1, Mpp1,
Slc25a52, Kcnk3, Gpatch8, Mrpl16, Txnip, Pmvk, Lamtor2, Msl2, Scn7a, Cox17, Mef2a, S100b, Asxl1, Mrpl45, Sod2, Atp5mc1, Map2k1, Bag3, Hspa5, Arhgef12, Spop, Hspa13, Pld2, Etfb, Tsc22d4,
Qki, Klf7, Mrpl18, Hrg, Rgs5, Efnb3, Cavin3, Wdr37, Akap1, Pdp2, Vps51, Uqcc2, Slc7a9, Timm17a, Rpl10a, Echs1, Klf6, Penk, Atp5f1c, Ddx24, Rnf166, Lman1, Barhl1, Copz1, Plbd1,
Secisbp2l, Cox18, LOC100125365, Acadl, Casq2, Add3, Cyp51, Tcf4

Down-regulated or lower (317):
Abi1 Acaa2 Acads Acta1 Actn2 Adamtsl4 Agrn Akt1 Akt2 Alas1 Alas2 Alpk3 Anapc5 Ankrd13c Anxa1 Anxa5 Ap2m1 Apoe Araf Arap1 Arhgap21 Arid2 Asic3 Atp5f1d Atp5mc2
Atp5mf Atp5pb Atp5po Atp6v1h Bmal1 Bri3 Btbd1 C1qbp Calm2 Calm3 Cav1 Ccdc141 Ccdc80 Ccn2 Ccni Cd63 Cd74 Cdkn1a Cdv3l1 Chchd3 Chchd4 Cltc Clu Coa5 Col4a1
Col4a5 Col6a1 Copa Copb2 Cops9 Coq3 Coq7 Cox10 Cox5a Cox7a2l Crat Cryab Csrp3 Ctbp1 Cuta Ddit4l Degs1 Dek Dennd2b Dennd5a Dlat Dlc1 Dnpep Dot1l Dram2
Dsp Dusp3 Dynll1 Egln1 Egln3 Ehd2 Eif4g2 Eln Esam Fabp4 Fam53a Fbl Fbxl5 Fem1b Fermt2 Fhl1 Fhl2 Flna Furin G0s2 G3bp2 Gask1b Ghdc Git1 Gja1
Gnb1 Gpc1 Gpx3 Gsta2 Guk1 Hipk1 Hk1 Hnrnpk Hprt1 Hspa8 Hspb8 Ibsp Immt Inha Inpp5a Ip6k1 Itga7 Ivns1abp Jam2 Kat2b Katnbl1 Kdelr1 Kdelr2 Kgd4 Kiaa1191
Lamb1 Lamb2 Lamtor1 Laptm4b Ldha Ldhal1 Ldhb Lhfpl6 Lmcd1 LOC685548 LOC690109 Loxl1 Lrpprc Ltap1 Ltbp4 Lum Man1c1 Map4k2 Mdh2 Med25 Mfn2 Mgp Mif Miga2 Mims1
Mlip Mlycd Mmp15 Mmrn2 Mrfap1 Mrpl17 Mrps16 Mrps24 Mrps5 Mrps7 Myadm Mybpc3 Myh9 Nap1l4 Ndufa10l1 Ndufa5 Ndufb10 Ndufb11 Ndufb5 Ndufb8 Ndufs6 Ndufs7 Nedd4 Nek7 Nek9
Nisch Nme2 Nnt Nr0b2 Nudt4 Obscn Osbpl9 Pabir1 Pan3 Pcolce Pde4dip Pdk1 Pdlim3 Pdp1 Pgam1 Pgk1 Pitpnb Pklr Pkp2 Plat Plcg1 Plec Pmpca Pnrc1 Pnrc2
Poglut3 Pole4 Polr2f Postn Ppfibp1 Ppif Ppp1cb Ppp1r3c Ppp2r1b Prdx1 Prdx2 Psmd12 Psme1 Tep1 Pttg1ip Pyroxd2 Rab11a Rack1 Raly Rbis Rbm39 Rcan2 Rere Retsat RGD1561181
RGD1564906 Rheb Rhot1 Rmi1 Rpl10 Rpl29 Rpl32 Rpl6 Rps10 Rps11 Rps15 Rps19 Rps3a Rps6 Rps8 Rrad Rtl8a Sccpdh Scn1b Sdcbp Sec31a Selenop Serpini2 Sert1 Shank3
Shisa5 Shmt2 Slain2 Slc12a7 Slc25a3 Slc38a2 Slc4a3 Sltm Smad5 Smpd1 Snx3 Sorbs2 Sox18 Sparc Sparcl1 Spink8 Sptbn1 Strn4 Sub1 Tfrc Tgm2 Tln1 Tln2 Tmcc2 Tmem14c
Tmem184b Tmem38a Tmem50a Tmem50b Tmpo Tnni3 Tnnt2 Tpd52l1 Tpm1 Tpm2 Tppp3 Tpt1 Trak2 Trim28 Tspan12 Tspan3 Tuba1b Tubb4b Txndc12 Ucp2 Ugp2 Uqcrc2 Uqcrh Urod Uso1
Vdac2 Vdac3 Vegfa Vegfb Vim Vwf Wdr1 Wdr13 Wsb2 Xirp1 Xpo7 Ywhah Zeb1 Zfand6 Zfc3h1 Zfp142 Zfp219

Gene list: Alfacalcidol-0.043 mg/kg in CMC-Rat-Heart-1d
